# CPC015 MCF7 24H-scriptaid-10.0

Organism: Homo sapiens
Source: Enrichr library LINCS L1000 Chem Pert
Set type: genes differentially expressed after treatment with a drug or compound
Resource: https://clue.io/

Up-regulated or higher (225):
ABCC3, ABCC6, ABCF3, ACADL, ACOX3, ADAM17, ADAM23, ADARB1, ADCYAP1, ADH5, ADIPOR1, AKR1C2, AKR1C3, AKR7A2, AKT1, ALAS1, ALDH3A2, ANGPTL2, ANP32A, ANXA2P1, ANXA2P2, ANXA9, AOX1, APBB2, APIP,
APLNR, APLP1, APOE, APOOL, APPBP2, ARHGAP11A, ARHGAP12, ARHGAP28, ARHGDIA, ARID1A, ARID4B, ATP5MJ, ATP6V0A1, ATP6V0A2, AURKA, AVP, B4GALT3, B9D2, BAP1, BDH2, BEST2, BIN3-IT1, BIRC2, BRMS1, C10orf95,
C14orf93, C1QA, C1QB, CA12, CACNA1D, CACNA1F, CACYBP, CALU, CAMK2B, CAPN1, CAPRIN1, CCDC144A, CCKBR, CCL18, CCNA1, CCNA2, CCND2, CCR9, CD300A, CDK13, CDKN2A, CDKN2D, CDS2, CEP68, CFH,
CHIT1, CIB2, CLU, COL1A1, COPS7B, COPS8, CPB2, CPNE6, CREBL2, CRH, CRISP1, CRYGA, CRYGB, CRYGC, CS, CTNNA1, CXCR6, CYP39A1, DAP, DAPK1, DCTD, DCUN1D4, DDX52, DHRS12, DICER1,
DKFZP434A062, DKK3, DMTN, DNMT3L, DOCK2, DPM2, DPT, DR1, DSG2, DST, DSTNP2, DTL, DUSP22, EDEM3, EI24, ELAVL4, ELK1, EN2, ENSA, EPHA3, EPS15L1, EPS8L1, ETV2, FAS, FBXO24,
FOXO4, FSHB, FYN, GADD45A, GALR2, GHR, GK, GNA11, GNAI3, GNAS, GNB1, GOLGB1, GP6, GRIP2, GRK6, GRM1, GSC2, GSTM1, GTF2E2, GTF2F1, GTF2H3, GUCY1B2, H2AX, HAB1, HAGH,
HLA-F-AS1, HMGXB4, HNRNPL, IDH2, IDUA, IFT122, IGF1R, IRS1, ITGA2, ITGB3, ITGB4, KAT2B, KAZN, KCNF1, KDM4B, KDM6A, KIFC3, KRAS, LETM1, LIG3, LIMCH1, LINC00115, MARF1, MIA2, MPC2,
MXI1, NABP2, NAXD, NCK1, NOTCH1, NOX4, NOX5, NR2F6, OSGIN1, PACSIN3, PAGR1, PID1, PIN1P1, PLS1, PLXND1, PMVK, PNLIPRP2, PNP, PPP1R3D, PPP6R1, PROM1, PTGES, PTK2B, PTPN12, PTPRC,
PTPRF, RAB3GAP2, RAD50, RAP2A, RASA1, RIPOR1, RMC1, SLC17A7, SNX6, SPP1, SRCAP, STUM, SYNGR3, SYTL2, TAF1A, TAF7L, TLR5, TM9SF2, TRIM2, VCAM1, YBX1, ZC3H7B, ZNF862, ZNF91, ZWILCH

Down-regulated or lower (239):
AARSD1, AASDHPPT, ABHD17A, ABHD4, ACTN4, ACTR2, ACTR5, ADAM5, ADCY1, ADD3, ADGRB1, ADGRE3, ADK, ADSL, AFF1, AGER, AGK, AIP, AKAP13, AMD1, AMH, ANKHD1, ANKLE2, ANKRD27, ANXA3,
ANXA5, AP1M2, APAF1, APPBP2, ARAP2, ARHGAP25, ARHGAP35, ARHGEF12, ARHGEF40, ARID4B, ARL1, ARL2BP, ARMC8, ARSB, ASAH1, ASB1, ASGR1, ASMT, ASNS, ASPN, ATP2A3, ATP2C1, ATP6V1A, AVPI1, BAD,
BAHD1, BCL6, BCR, BLCAP, BLK, BMP4, BSPRY, BTN3A1, C2CD2, C7, CABIN1, CACNG2, CADM4, CALML4, CALY, CAMK2G, CAPN2, CAPZB, CASP10, CBX3, CCHCR1, CCNT2, CCZ1, CD24, CD244,
CD3G, CD4, CD44, CD47, CD84, CDC14A, CDC42EP3, CDH18, CDKL5, CGA, CHD3, CHD7, CHRNA4, CHRNG, CIRBP, CLCA1, CLIC3, CLINT1, CLPTM1, COA1, COL5A1, CROCC, CRYZ, CSPG5, CTSE,
CTTN, CXCR1, CYB5B, CYP1A1, DAXX, DBN1, DCAKD, DDOST, DDT, DEGS1, DGCR6L, DIMT1, DIPK2B, DNAH17, DNAJA2, DNAJC4, DOCK6, DPP6, DSCC1, DSP, DUSP4, EED, EFCAB14, EIF1, EIF2AK1,
ELK4, ELMO1, EML3, EPHA4, EPS8L3, EXOSC4, EXTL3, FAM171A1, FBLN2, FBRS, FBXO11, FERMT2, FGF18, FGFR2, FKBP1A, FKBP4, FOXM1, FPGT, FRAT2, FRMPD1, FRZB, FUBP1, FZD1, GABPA, GABRA5,
GABRR2, GAPDH, GCNT1, GFI1B, GGCX, GK, GLOD4, GLRX3, GMIP, GNA11, GNAS, GNPAT, GORASP2, GOSR1, GPATCH3, GPM6A, GPR161, GPR25, GPX7, GRM4, GUCA2B, GUCY1A2, H2BC5, H2BC9, HGF,
HLA-DMA, HLA-DRA, HNRNPC, HOXC4, HR44, HROB, IKBKE, JMJD6, JPT2, KLF15, KNG1, LAGE3, LINC01565, LPGAT1, LRCH1, MNAT1, MOG, MRPL19, MYL9, MYO1F, NPAS2, NRAS, NREP, NRP1, NUDT21,
OXCT1, P2RY13, PLK1, POLD4, POLR1HASP, POP4, PRR15L, PSME2, RFC2, RFX5, RLBP1, RPN1, SHB, SLC25A46, SLF2, SMNDC1, STAT5B, TAF6, TCERG1, TCF3, TENT5A, TIMM17B, TMCO1, TOP2A, TRAPPC6A,
TUBB6, UBE3C, URI1, USP14, UTP25, ZC2HC1C, ZNF839, ZNF84, ZNF93, ZNHIT1, ZNRF4, ZP2, ZPBP, ZRSR2
